Organism: Homo sapiens
Source: Harmonizome dataset Carcinogenome Chemical Perturbation Carcinogenicity Signatures
Set type: small molecule perturbation
Association: gene-small molecule perturbation associations by differential expression of gene following small molecule perturbation
Measurement: gene expression by L1000 assay

Increased expression (1000):
P4HA2, TIMP2, UBQLN2, HSPA1A, H2BC21, UBE2L6, NR1H2, TM9SF2, CDK7, CARMIL1, HSPB1, E2F2, ADGRE5, CDPF1, CLPX, FRS2, FOXJ3, MSRA, NR3C1, CYTH1, DNM1L, ASB7, BNIP3L, LOC122526780, CGRRF1,
FOXO4, LCN2, FBXO7, DUSP14, HMGCR, EPHB2, IKBKE, ASIC2, FAM20B, VAV3, UGDH, FOXB1, ABHD4, FOXD2, DNMT3A, ZNF589, BLCAP, CIAO3, NCK1, FASTKD5, CABP5, YIF1B, GTPBP8, BMP3, INSL5,
BEST2, PLA2G2F, PRKCD, KCNAB3, TP53BP2, PTK2, RXFP3, TAPBP, EVL, ATP11B, PHAF1, P2RX2, EPN3, OPN1SW, FUT1, BAG3, TMEM156, SMNDC1, TNIP1, MMAB, EYA3, COQ8B, FAM204A, SMIM40, PPP1R13B,
SEC14L4, CFLAR, GUCA2B, B3GALT5, YPEL5, AHDC1, P4HTM, STIMATE, ZIC4, AKAP5, ETV3, GAL3ST1, FN3K, NCOA3, HOXA2, MKRN1, RGS20, PIK3CA, GPR173, TMEM50A, GRIN2A, PPM1A, FBXO11, ADAMTS8, DCAF6,
TXNL4B, JPH2, THSD4, EXTL1, PSG2, NTN1, IKZF1, TNFRSF9, TRPM6, USP7, FOXN1, ATP2C1, KCNE1, VENTX, PMAIP1, CCL1, ETV2, FOXD3, CNOT8, TBR1, PDE12, S1PR5, PRKCE, PRMT8, RNF11,
GRWD1, ZNF362, GLRA1, MAGEC3, GPATCH8, SLC35A1, OCM2, PARP11, ADAM11, OR2W1, MAMLD1, FAAP20, SLC35F5, ZBTB3, NR5A1, CRYGA, NUDT9, NEUROG3, SSTR2, ANO2, AIFM2, SARAF, F11R, TEF, ADRA1B,
HAPSTR1, AQP8, FSTL4, EFNA2, DBF4B, NRDE2, TPD52L2, WDR48, CASS4, PYHIN1, POU6F2, PGM5, NSDHL, VGLL4, TRAPPC6A, FAABTP, TLX3, CD160, IQSEC2, GABRB2, TFAP2A, TLR3, DOC2B, AP4E1, DYNLT3,
ZNF16, NPBWR2, FBXO22, GP9, ZSCAN2, PAK4, RFNG, OR2B6, LRPAP1, MYO10, ZNF248, NDEL1, OR3A1, FRMPD4, IL9, JAG2, TASP1, EED, BRSK2, PRCP, VHL, KLHL21, JADE2, TAAR5, KRT12,
LRRC19, TACR3, PAQR5, TESK1, GRIK4, GLUL, TBX5, BSN, MS4A12, RAP1A, NDUFAF5, HMGCS1, NEU2, FEZF2, MAPK4, POU1F1, P2RX6, TNFRSF4, SACM1L, TNFSF18, TNFRSF25, NEUROG1, IL3, CEP97, LBX1,
CUL2, HERC6, H4C7, PIAS1, HTR3B, CD22, TFDP3, GPR50, PPIAL4H, PTTG2, KIAA0513, CNGB3, HS3ST3B1, FASLG, LRRC3, DDHD2, USP6NL, LMTK2, RASA4B, MBTD1, TERF2IP, GRIN2D, TBXA2R, PLA2G3, MED25,
PURG, DOT1L, WNT7B, P3H2, GPR31, CCKAR, TBPL1, TULP1, DCC, NT5DC3, TMCO1, PRKAA1, GUCY2D, FOXC2, CRYGB, CTDSP2, TEX11, TEX28, BCO1, NXPE4, IGF1R, DSTYK, MC3R, HHLA2, AANAT,
PCDHA6, ST8SIA2, TMEM109, CNTNAP3B, KIF24, DRD3, HCRT, WT1, CHERP, LOC124906280, SLC6A9, EFCAB14, AMBRA1, MCHR1, ANKRD44, KAT6B, CHRNE, PPP2R5E, FOXL1, ERMAP, KRT9, STYK1, ITGA8, METTL16, TMEM132A,
PDE6A, SPACA1, STIM1, TSPYL1, MTM1, TSPO2, RNF115, IKZF4, ZNG1A, FAM246A, FAM90A1, ARL4C, KCNB2, IL2, OR10C1, RCVRN, MLNR, DLGAP1, WDR47, DRD4, NOX3, TAS2R7, SCIN, GPR25, NIPAL3,
ATG14, H2BC12, CYLD, H1-5, WNT1, IMPG2, LAP3, WASF3, GPRIN2, GNG13, SHH, PITPNM3, ABCC5, NDUFAF7, KHDRBS2, SH2D3C, CCDC30, GAN, GABRG3, HMHB1, HCN4, PBOV1, KCNC1, CLDN14, FETUB,
MTNR1B, OR11A1, SPTLC3, IL17F, IFNAR1, FGF12, PSMD9, SEMA6C, KAT6A, HCRTR1, TENT4A, FGF8, TRPV5, KNL1, RIC3, LGALS13, GABRA3, TMEM8B, MAX, NRXN1, QPCTL, ATXN3L, KCNH6, ANKFY1, GPATCH2L,
ZNF214, SLC13A2, RHBDL1, INHBC, KCNJ5, SYN3, TSC22D3, SCRT1, ADAMTS12, ATG16L1, MTRF1L, OR2J3, ACTL6B, LMAN1L, LGMN, SLC15A3, ASH1L, SOX1, CD177, RGPD1, CDC40, ZBTB7C, UBE2G1, CDKL1, RAVER2,
NPHP1, RPE65, THUMPD1, ANGPT4, HYAL4, GMPR, SLC9A3, FOXH1, ARHGEF15, EXOC6B, GRM7, GRIK3, ZNF343, FOXE3, ALX4, PDLIM1, TDRKH, CDK3, OVOL3, IL7R, OR7A10, RFX3, OR10H2, POU3F4, B3GALT1,
SLC2A4, NME8, AMBN, CA4, PAPOLB, ZNF394, SLC8A1, LRIT1, SLC5A2, NPVF, SAMD4B, SCN2B, FAM120C, TRMT9B, AMHR2, GPR68, KIAA0408, CTSD, IFT74, CA7, XCR1, SPRYD7, GEMIN7, SRC, PRDM12,
KRTAP5-3, HTR2B, USP53, IL1B, OMP, GNRH1, TRIM11, SLC7A6, ELK4, MTMR10, DGKQ, H2BC14, POU2F1, COL7A1, MTMR7, VPS53, MC5R, OR2F2, EFNB3, GRAPL, NDUFA5, CACNG2, H1-3, GHRHR, RFPL1,
PDE11A, CHD6, ZNF493, GNRHR, PPIL6, HTR1E, TRPC7, CFAP68, NKX2-8, DMTN, FBXO24, PTPRB, PLEKHA2, CFAP46, ALOXE3, FKBP5, ART4, TP73, YTHDF1, SLC22A11, SIGLEC9, PARP1, GNPTAB, SLC6A5, PRKN,
ATXN3, SEMA7A, ADCYAP1R1, SSTR3, NHERF2, NEUROG2, PRDM10, LGI2, ENTPD2, TEX13B, DEF8, SEMA3D, CCL5, APOBR, PLEKHF2, GLRA3, OR2J2, RNASEL, CRYBB1, KLRB1, CNGB1, KCNH1, CD6, KRTAP2-3, VN1R1,
KRTAP1-3, CACNA1C, DCAF13, SLC9A2, LMOD1, CMKLR1, HRK, TRIM10, IMPG1, BIRC3, XPO7, PTPN1, PTPRS, GJB5, WRNIP1, SPIN2A, DLX6, HTR1A, TAS2R13, ADCY10, ELL, DENND2B, PITX3, LHX6, GCM2,
SIGLEC8, PRDM9, IL10, GPR85, DNASE1L2, APOL3, EPB42, MMP26, USP12, ATP2B3, NKX2-5, CYP21A2, CDC14A, UTF1, PKD2L2, ATOH1, CEACAM7, CNTN5, JPH3, AVIL, POU4F3, LBR, IDO1, PCDHGB5, UCP1,
NECTIN1, ECD, HOXA11, IFNA8, PRKX, THRB, DTX3, GRIA1, NSD3, ORC4, SLC28A2, GIPR, APOL5, CDH12, SOX14, ZNF235, CDX1, RPL3L, ADRB2, P2RY1, RNF114, CCDC69, CCDC144A, PRELP, GP6,
SNCB, PAX3, PTMS, HOXD10, CABP2, KIF26B, GPR39, DLL3, SMIM8, ACOXL, ZNF132, TIGD6, IL25, SCAI, ZZEF1, USH2A, ZKSCAN4, TBX4, ADGRB1, TNIP3, GNAT1, GABRQ, RUNX2, PTPN21, ZFHX3,
MYH4, ZC3H3, DSE, IL12A, GRM2, MLLT1, PLA2G2E, FGF16, LINC02210-CRHR1, AP1G1, NCR1, PLP2, RCE1, RNF103-CHMP3, PRDM1, CHRNB4, NXPH4, PLA2G4A, ASIC4, ADRB1, HNRNPUL2, RNF19A, ADAMTS20, TESPA1, OR52A1,
FAM110D, CREBBP, BAD, EPS15L1, GH2, FAM135A, ATG5, PIK3R2, NRXN3, NR2C2, CDON, UBE2L3, LYN, CCDC82, ATXN7L1, RHD, MBTPS1, C5AR2, HTR2A, CUX2, HUNK, GJA5, PLEKHH3, NOSIP, GRM8,
RAX, SDK2, CASP10, PCDHA10, IKZF2, RBM22, ANP32D, ZNF154, FRAS1, ADAM20, TRPC3, MTSS2, OR3A2, RAB21, CHRND, WDTC1, ST7L, FABP2, TMEM35A, RHCE, KLF13, CRX, PIK3R5, TEX13A, TBX19,
SPAG7, EDA, PODNL1, OR1D4, SPI1, CHST5, IQSEC3, WNT2B, HES2, MMP23B, ZBTB33, TEX12, PCDHGA11, SRGAP2, CABP1, GJA9, CIBAR1, ARMCX4, ACVRL1, MAGIX, KCNV2, BIRC2, SUN2, KLF3, ZNF585B,
DNAH2, PDE6H, ACKR2, ZNF460, GJA8, HHLA1, SCN8A, RRAGB, CD7, PACC1, CYSLTR1, TSHB, GPR87, IFIH1, B3GALT2, BICRA, CACNA1F, POMC, PCDHGA1, PHF14, DCTN4, NPAP1, CDHR1, GADD45A, PCDHB8,
TMEM212, ZNF780B, SPICE1, GADD45G, POC1B-GALNT4, PRKAG2, PHKG1, AMELY, SYTL3, CLSTN3, SHOX, PYY, PPARGC1B, CHST4, BTBD7, IFT38, PRX, KLRD1, CASZ1, ZNF674, TGFB1, INHA, FGB, PRTN3, NTN3,
TBX2, NR2E3, GRIN2B, CYP11B1, TAS2R1, SUV39H2, CHRNA6, PHC3, KDM5A, FGFR2, THNSL1, SMG1, IFNA1, TNFRSF10D, SYF2, CLDN11, KRTAP9-9, MUC4, MXD4, ACTR8, FSHR, APBA1, LCOR, HIC1, SEMA3F,
GFRA4, CDX4, STAB2, CKMT2, FBXO31, SPTLC2, TTC22, KIF5C, PPP4R3B, CACNA1E, DDI2, SCN10A, FLT4, SSTR1, TAF13, PGLYRP1, GABRA5, LIM2, GPR21, SEC14L3, DCTN6, SIGLEC1, NTRK1, TCEANC2, MTSS1,
GSC2, GPLD1, TNF, PRKG1, PPP1R37, GRK1, LPAR6, MAP3K11, ICOS, RAB40A, CHRM2, DDR1, PRRG4, LRRN2, ASCL2, FECH, OR2B2, DNAJC28, VEZT, NEU3, CAPN9, TAPT1, TAS2R9, CELF3, TRIM22,
GPC1, ULK1, HSPA4, CEACAM4, AKAP6, GLI1, FZD7, RDH8, LNPEP, TBX1, HOXA3, HOXB8, NCK2, ZDHHC7, RAD21L1, GABARAPL1, IL26, N4BP3, DCAF1, SLC66A3, GABPA, CHRM5, SIX3, CRMP1, CAMK2B,
IFNA6, HSF4, ALAS2, TCF20, CAB39, B4GALNT1, POU2F3, GRHL2, H1-1, BAIAP3, CYP7A1, BMP15, ABCD1, HSPB3, MSTN, MYH1, GNAT2, OSER1, STARD8, TAF1, CHRNA4, P2RY4, TRPC5, RERE, OR1A2,
DMTF1, TBC1D22B, TREX2, ZNF629, SLC7A4, ADAM30, CEP41, HSD3B2, PRRG3, KCNK13, DNAAF8, GYPE, PNRC1, HMX1, CSH2, SP100, TCP10L, SCN4A, FGFBP1, SYNE2, PPEF2, PCDH7, CNNM4, EPB41L4A, CASR,
ARFGEF1, MC1R, ZNF335, NIPBL, PCDHGC3, CCNJL, AIPL1, DLK2, NOTCH1, HECA, INSL6, TCP11L1, GFRA3, LFNG, OSBP, LSM14B, PHEX, MAP3K10, MS4A2, RTF2, ACTN3, SOX17, TAS2R4, PTPRC, ADAMTSL4,
TRIM46, NIPAL2, CALCR, VAMP3, OR7C1, FBXW10B, PLA2G15, IRGC, OPRK1, TIPARP, OPRD1, ZNF407, BMP10, CPLX2, PKNOX1, SLC11A2, PSG11, CYP2F1, AFF3, KCNA4, PDZD7, ANXA8L1, ZNF234, PIK3C3, ATP8B3,
ADRA1A, CDY1, RALGDS, HOXD13, TRIM49B, GHSR, HIPK1, FZD1, TBC1D15, CCDC121, LOC102723996, IL18BP, HOXD11, IFNW1, HBP1, EPHA7, TIMM50, ADGRD2, ASCL1, ERN1, SPSB3, GALR3, ADAM28, BRME1, ADTRP

Decreased expression (543):
ZDHHC6, GALE, IARS2, C2CD5, STUB1, IER3, SLC5A6, UBE3C, AMDHD2, DUSP6, PPP2R3C, TIMM9, CNDP2, MRPS16, INTS3, ASCC3, ABCB6, ETFB, TCTN1, MELK, PYCR1, PSRC1, DSG2, CETN3, POLR2I,
NLRP2B, MRPL12, TRIB1, MYC, NFKBIA, CDC20, CCDC86, TUBB6, RSU1, DPH2, ANKRD10, PSMG1, RUVBL1, ADO, NUP85, CDK4, SUV39H1, PCK2, SCAND1, NIT1, PLEKHJ1, CHMP4B, ARFIP2, TSPAN4, HEATR1,
HMGA2, RPP38, CDK1, ELAC2, GDF15, SKIC2, ABL1, PAFAH1B3, PIK3R4, TLCD3A, RXYLT1, MRPS7, GNAS, RBM15B, POLD4, ISOC1, DDB2, ITGAE, NENF, GNPDA1, MTG1, FAM216A, POLE2, STAMBP, PEPD,
PREB, SRMS, UBE2A, ASF1B, GEMIN6, TCERG1, MAPK13, MSH5, DUS1L, TRIB3, RPS27L, TIMM10, TXLNA, RFC2, ACOD1, PCCB, SNF8, FOSL1, GPX4, RPIA, AKAP8, IFRD2, EXOSC8, GTF3A, PMS1,
NDUFAF3, TOP2A, TIMM8B, TMEM147, TRAPPC12, ATP5PD, ZNF593, KIF14, KEAP1, UQCRQ, FBXL12, AURKB, LSM6, ABCE1, POLR3K, ASL, AKR7A2, PLS1, ATIC, DHX29, MEA1, NUTF2, COA3, FGFR4, ENTR1,
MRPL58, STK25, RPL36, NDUFB1, HERPUD1, NIPSNAP1, RAP1GAP, CDKN1B, PUS1, ICAM1, GPS1, SPG11, JPT1, NUP62, KHDC4, CD320, GATB, MYG1, COA4, POP5, ZNF32, WSB2, MYBL2, PLAAT3, CPSF4,
UROS, IBTK, FIBP, NELFB, CCNB2, MUS81, GLRX, BCCIP, CCDC90B, ACY1, PCYT2, RPS4Y1, MRPL23, NOP10, ZPR1, ZNF302, CCNA2, PLK1, TOR1A, GATM, BOLA2B, PPP1R14B, EBNA1BP2, STX4, WASHC3,
ZNF692, LCMT2, NSMCE4A, DAZAP1, SLIRP, MRPS33, ZNF83, TBC1D10C, IPO4, PPY, UAP1L1, FABP5, MRPL17, CBR1, CDKN3, ITGB1BP1, TUBG1, ITFG1, CEP55, UQCR11, RRP9, PLS3, PEG10, TMEM208, BIRC5,
EIF4EBP3, ATRAID, THAP11, COG2, TRIP13, NCAPG2, NOC3L, GLOD4, FPGS, MYL6B, TEX30, MCM10, FANCI, SNRNP40, PRPF4, ICAM2, TIPIN, SLC35B1, ERH, MTCH2, IMPDH2, TARBP1, RPA3, DHX30, RRP12,
ASPM, POLA1, ZWILCH, CDCA8, COG4, EGR1, DYNLL1, STT3A, AARS1, RIOX2, RSAD1, AGAP4, UGGT2, METTL25B, BCS1L, DECR1, IDE, MARCKSL1, WASHC4, CDR2L, PPFIBP2, MPV17, SLC7A5, GTF2H5, GTPBP6,
SLC50A1, DPM2, PEX10, SPOUT1, TOMM6, NACC2, NDN, FANCG, DVL1, NPLOC4, ARID5B, PIH1D1, ABHD11, CANT1, UBA1, DHRS4, BARD1, ASAH1, NHP2, RFC5, ZWINT, VDAC1, PGAM4, SIGMAR1, ENDOG,
HACD1, IL13RA2, CDK2, PDCD11, MZT2B, CDC7, NME1, TMEM185B, TOM1L1, ECHS1, DCPS, GMPPA, ZNF239, LSM5, SURF2, MRPL46, ALG5, SLC35F2, RABEPK, NDUFAF1, AKAP11, OXLD1, ZNF586, CENPX, CAPN3,
GADD45GIP1, NELFE, PPRC1, ANXA5, FIS1, TACC3, GAA, WDR12, DHRS2, SLC16A6, RPL26L1, HTRA2, NDUFB3, DTYMK, IFT88, RPL35, HADH, CUEDC2, TSKU, AIMP2, CRYL1, RMI1, PGLS, WDR18, RPAP1,
MRPS31, ORMDL2, PPP2R3B, CISD1, TFB1M, LAGE3, BAX, CYBC1, PPARG, CCNE1, SUPT20H, AK8, MRPS2, FKBP3, PA2G4, GTF2E1, KRT7, EDF1, AK6, SNRPG, PPCS, COQ4, ZDHHC24, AGMAT, BLOC1S1,
SOX4, LSM2, NDUFC1, MFAP1, TTC4, PDF, COQ9, SQSTM1, IARS1, SCCPDH, CSTF3, TUFM, ENOPH1, PAM16, EIF2B1, LAMTOR2, ZMIZ1, SOX9, DDX56, DSN1, MRTO4, HNRNPF, DNAJA3, PAXIP1, FAM50A,
NFU1, CIAO2B, SPG21, SLF2, CENPE, DONSON, NDUFA3, TJP2, VAT1, P4HB, THOC1, SRRD, INTS6, MAGEA1, LBHD1, DERA, CHIC2, TSC1, MICAL1, ACP6, PIGF, MCM5, PXMP2, GCN1, LUM,
GFUS, CHAF1A, NABP2, SLC4A2, PYGL, UBE2S, HJURP, BYSL, GET1, TBC1D3G, STAP2, STK16, AZGP1, CDC6, URB2, THYN1, DENND4B, UQCR10, PRSS2, VMP1, SUZ12, CAPRIN2, SLC2A8, FAAP100, FN3KRP,
CPNE3, MRPL57, URM1, CD70, S100A13, PSMB10, TIMM13, MRPL3, VCAN, COPG1, SLC20A1, THTPA, DAPL1, POLR2L, FASTKD3, ERAL1, MAP7, LRP10, SUCLG2, HRAS, RUVBL2, WDR43, RHOB, CERS1, RAB20,
NSD2, ASPSCR1, RBBP4, MANSC1, TMEM106C, DFFA, SNRNP25, NPM3, VARS1, ERO1A, SNAPC1, MCTS1, RAP1GDS1, CASP8AP2, POLR2G, KIF4A, GEMIN2, RELB, TSNAX, FEN1, GYS1, PMVK, RMDN1, SSBP1, CRY1,
NCLN, TESC, ANAPC2, FTSJ1, MAP4K4, RTRAF, ICAM3, KANSL1, MZT2A, NAT9, KDM3A, TDP1, ALG6, IQGAP2, SLC25A10, TM4SF1, PHYH, ECH1, YARS1, NDUFS7, SMC6, MTX1, POGK, MAP2K2, PFAS,
PPM1G, UTP20, ARL6IP4, DTL, LSM4, PARD6A, CCDC15, YKT6, WFS1, APBA3, MGA, PFN1, ATP5MC1, TMEM258, OIP5, ACOX1, SNX17, CTPS1, DNAAF5, MRPS17, PSMA6, MTHFD1, VIM, GAMT, QTRT1,
EIF4EBP1, LIF, MSRB2, PRDX1, GOLGA8N, TUBB4B, BLM, LIPG, SEPHS1, SHTN1, TOPBP1, CPVL, GPATCH2, DPY19L1, NT5DC2, NME2, RTL8C, PNKP

Gene list: CRCGN012_HEPG2_24H:O03
geldanamycin 5.0 um perturbation at 24 h in HEPG2 (Carcinogenome)
